Gene list: Cabozantinib (S-malate)_C-33 A
Species: Homo sapiens
Database: Harmonizome dataset Tahoe Therapeutics Tahoe 100M Perturbation Atlas
Description: Cabozantinib (S-malate) perturbation in C-33 A cell line (Tahoe Therapeutics)
Set type: drug perturbation
Association: gene-drug perturbation associations by differential expression of gene following drug perturbation
Measurement: gene expression by RNA-seq

Increased expression (100):
- TENM3 (teneurin transmembrane protein 3)
- RAD51B (RAD51 paralog B)
- SLIT2 (slit guidance ligand 2)
- ERBB4 (erb-b2 receptor tyrosine kinase 4)
- TOX (thymocyte selection associated high mobility group box)
- ADGRG6 (adhesion G protein-coupled receptor G6)
- NR5A2 (nuclear receptor subfamily 5 group A member 2)
- SRRM2 (serine/arginine repetitive matrix 2)
- HNRNPU (heterogeneous nuclear ribonucleoprotein U)
- LRBA (LPS responsive beige-like anchor protein)
- HSPA8 (heat shock protein family A (Hsp70) member 8)
- COL5A2 (collagen type V alpha 2 chain)
- SEMA3D (semaphorin 3D)
- ZNF608 (zinc finger protein 608)
- NPAS3 (neuronal PAS domain protein 3)
- CADM2 (cell adhesion molecule 2)
- RERE (arginine-glutamic acid dipeptide repeats)
- RBPJ (recombination signal binding protein for immunoglobulin kappa J region)
- USP9X (ubiquitin specific peptidase 9 X-linked)
- GRID2 (glutamate ionotropic receptor delta type subunit 2)
- SOX5 (SRY-box transcription factor 5)
- MCTP1 (multiple C2 and transmembrane domain containing 1)
- SETD5 (SET domain containing 5)
- TTC28 (tetratricopeptide repeat domain 28)
- FOXO3 (forkhead box O3)
- FMNL2 (formin like 2)
- HNRNPA1 (heterogeneous nuclear ribonucleoprotein A1)
- OSBPL10 (oxysterol binding protein like 10)
- IMMP2L (inner mitochondrial membrane peptidase subunit 2)
- MAP3K14 (mitogen-activated protein kinase kinase kinase 14)
- NR4A3 (nuclear receptor subfamily 4 group A member 3)
- ACTG1 (actin gamma 1)
- WSB1 (WD repeat and SOCS box containing 1)
- UBR5 (ubiquitin protein ligase E3 component n-recognin 5)
- ATP11A (ATPase phospholipid transporting 11A)
- ARB2A (ARB2 cotranscriptional regulator A)
- ZNF638 (zinc finger protein 638)
- CABIN1 (calcineurin binding protein 1)
- VMP1 (vacuole membrane protein 1)
- STAT1 (signal transducer and activator of transcription 1)
- OGA (O-GlcNAcase)
- GNPDA1 (glucosamine-6-phosphate deaminase 1)
- EIF4B (eukaryotic translation initiation factor 4B)
- NUP58 (nucleoporin 58)
- PARD3 (par-3 family cell polarity regulator)
- PRRC2C (proline rich coiled-coil 2C)
- RBM33 (RNA binding motif protein 33)
- PGK1 (phosphoglycerate kinase 1)
- ADAR (adenosine deaminase RNA specific)
- HHIP (hedgehog interacting protein)
- JMJD1C (jumonji domain containing 1C)
- PGAP1 (post-GPI attachment to proteins inositol deacylase 1)
- SRSF4 (serine and arginine rich splicing factor 4)
- TPD52 (tumor protein D52)
- PRRC2A (proline rich coiled-coil 2A)
- ATP9A (ATPase phospholipid transporting 9A)
- H1-0 (H1.0 linker histone)
- SLC2A3 (solute carrier family 2 member 3)
- CCNY (cyclin Y)
- DOCK3 (dedicator of cytokinesis 3)
- ADAM9 (ADAM metallopeptidase domain 9)
- EFNA5 (ephrin A5)
- SON (SON DNA and RNA binding protein)
- PABPC1 (poly(A) binding protein cytoplasmic 1)
- AUTS2 (activator of transcription and developmental regulator AUTS2)
- ERC1 (ELKS/RAB6-interacting/CAST family member 1)
- CASK (calcium/calmodulin dependent serine protein kinase)
- APP (amyloid beta precursor protein)
- NUMA1 (nuclear mitotic apparatus protein 1)
- TPM3 (tropomyosin 3)
- BNIP3 (BCL2 interacting protein 3)
- HNRNPA2B1 (heterogeneous nuclear ribonucleoprotein A2/B1)
- SLF1 (SMC5/6 complex localization factor 1)
- DIDO1 (death inducer-obliterator 1)
- SET (SET nuclear proto-oncogene)
- PFKFB3 (6-phosphofructo-2-kinase/fructose-2,6-biphosphatase 3)
- PTTG1IP (PTTG1 interacting protein)
- CEP250 (centrosomal protein 250)
- PRICKLE1 (prickle planar cell polarity protein 1)
- PTK2 (protein tyrosine kinase 2)
- KMT2C (lysine methyltransferase 2C)
- SMYD3 (SET and MYND domain containing 3)
- NEBL (nebulette)
- ALDH7A1 (aldehyde dehydrogenase 7 family member A1)
- NPM1 (nucleophosmin 1)
- CELF2 (CUGBP Elav-like family member 2)
- GJA1 (gap junction protein alpha 1)
- UBE2E1 (ubiquitin conjugating enzyme E2 E1)
- YEATS2 (YEATS domain containing 2)
- FAT1 (FAT atypical cadherin 1)
- EGLN1 (egl-9 family hypoxia inducible factor 1)
- MPRIP (myosin phosphatase Rho interacting protein)
- PRRC2B (proline rich coiled-coil 2B)
- YBX1 (Y-box binding protein 1)
- PIAS2 (protein inhibitor of activated STAT 2)
- UBR4 (ubiquitin protein ligase E3 component n-recognin 4)
- FAM168A (family with sequence similarity 168 member A)
- P4HB (prolyl 4-hydroxylase subunit beta)
- PHF21A (PHD finger protein 21A)
- EIF4G1 (eukaryotic translation initiation factor 4 gamma 1)

Decreased expression (100):
- HSP90AA1 (heat shock protein 90 alpha family class A member 1)
- GAPDH (glyceraldehyde-3-phosphate dehydrogenase)
- CTNNA2 (catenin alpha 2)
- GNAS (GNAS complex locus)
- RPLP1 (ribosomal protein lateral stalk subunit P1)
- TMSB10 (thymosin beta 10)
- SOX4 (SRY-box transcription factor 4)
- HSPA5 (heat shock protein family A (Hsp70) member 5)
- RPS24 (ribosomal protein S24)
- RPL30 (ribosomal protein L30)
- HSP90B1 (heat shock protein 90 beta family member 1)
- HMGB1 (high mobility group box 1)
- CTNNA3 (catenin alpha 3)
- RPL38 (ribosomal protein L38)
- ENO1 (enolase 1)
- VIM (vimentin)
- ARHGAP32 (Rho GTPase activating protein 32)
- MT2A (metallothionein 2A)
- ARL6IP1 (ARL6 interacting reticulophagy regulator 1)
- HNRNPH1 (heterogeneous nuclear ribonucleoprotein H1)
- RPLP2 (ribosomal protein lateral stalk subunit P2)
- SCD (stearoyl-CoA desaturase)
- RPL5 (ribosomal protein L5)
- RPL37A (ribosomal protein L37a)
- CLOCK (clock circadian regulator)
- RFC3 (replication factor C subunit 3)
- LARS1 (leucyl-tRNA synthetase 1)
- RPS17 (ribosomal protein S17)
- TOP2A (DNA topoisomerase II alpha)
- HSP90AB1 (heat shock protein 90 alpha family class B member 1)
- TXNRD1 (thioredoxin reductase 1)
- CCDC47 (coiled-coil domain containing 47)
- RPS21 (ribosomal protein S21)
- RPL9 (ribosomal protein L9)
- RPL31 (ribosomal protein L31)
- RPL12 (ribosomal protein L12)
- RPS8 (ribosomal protein S8)
- RPL35A (ribosomal protein L35a)
- YWHAB (tyrosine 3-monooxygenase/tryptophan 5-monooxygenase activation protein beta)
- RPS19 (ribosomal protein S19)
- RPL36A (ribosomal protein L36a)
- USP34 (ubiquitin specific peptidase 34)
- ZFP36L1 (ZFP36 like 1 zinc finger CCCH-type)
- DDX5 (DEAD-box helicase 5)
- RHOB (ras homolog family member B)
- ISG15 (ISG15 ubiquitin like modifier)
- HMGA1 (high mobility group AT-hook 1)
- CENPE (centromere protein E)
- NUSAP1 (nucleolar and spindle associated protein 1)
- RACK1 (receptor for activated C kinase 1)
- RPS29 (ribosomal protein S29)
- EMP1 (epithelial membrane protein 1)
- SRSF2 (serine and arginine rich splicing factor 2)
- KPNB1 (karyopherin subunit beta 1)
- TIA1 (TIA1 cytotoxic granule associated RNA binding protein)
- RPS25 (ribosomal protein S25)
- PNRC1 (proline rich nuclear receptor coactivator 1)
- TUBB4B (tubulin beta 4B class IVb)
- RPLP0 (ribosomal protein lateral stalk subunit P0)
- CCDC138 (coiled-coil domain containing 138)
- KLF6 (KLF transcription factor 6)
- CALM2 (calmodulin 2)
- VDAC1 (voltage dependent anion channel 1)
- RPL34 (ribosomal protein L34)
- RAN (RAN, member RAS oncogene family)
- CANX (calnexin)
- SMC3 (structural maintenance of chromosomes 3)
- NIPBL (NIPBL cohesin loading factor)
- RPS27A (ribosomal protein S27a)
- RPS13 (ribosomal protein S13)
- BACH2 (BACH transcriptional regulator 2)
- MKI67 (marker of proliferation Ki-67)
- SLC38A2 (solute carrier family 38 member 2)
- VMA21 (vacuolar ATPase assembly factor VMA21)
- CCAR1 (cell division cycle and apoptosis regulator 1)
- CSE1L (chromosome segregation 1 like)
- RPS2 (ribosomal protein S2)
- DNM1L (dynamin 1L)
- AEBP2 (AE binding protein 2)
- SRP14 (signal recognition particle 14)
- PTMA (prothymosin alpha)
- TUT4 (terminal uridylyl transferase 4)
- CENPF (centromere protein F)
- S100A10 (S100 calcium binding protein A10)
- CCT6A (chaperonin containing TCP1 subunit 6A)
- CEP350 (centrosomal protein 350)
- PNISR (PNN interacting serine and arginine rich protein)
- ADAM32 (ADAM metallopeptidase domain 32)
- CALM1 (calmodulin 1)
- DIAPH3 (diaphanous related formin 3)
- RPL36 (ribosomal protein L36)
- NUP107 (nucleoporin 107)
- SNX14 (sorting nexin 14)
- CCT8 (chaperonin containing TCP1 subunit 8)
- SLC25A3 (solute carrier family 25 member 3)
- TRNAU1AP (tRNA selenocysteine 1 associated protein 1)
- SRSF9 (serine and arginine rich splicing factor 9)
- RERG (RAS like estrogen regulated growth inhibitor)
- HDAC2 (histone deacetylase 2)
- RPS5 (ribosomal protein S5)
